Organism: Homo sapiens
Source: Harmonizome dataset Carcinogenome Chemical Perturbation Carcinogenicity Signatures
Set type: small molecule perturbation
Association: gene-small molecule perturbation associations by differential expression of gene following small molecule perturbation
Measurement: gene expression by L1000 assay

Increased expression (23):
CBR3, KIF14, INPP4B, CASP2, P4HTM, NUDT9, CCNF, ADRB2, AMDHD2, PPARG, CHN1, PLSCR1, CHMP6, CXCL2, VGLL4, SKA1, SRC, UBA6, HIF1AN, IREB2, DUSP3, CLOCK, S100A4

Decreased expression (26):
CDKN1B, IARS2, LDHD, ZNF586, GNAS, OXA1L, IDH1, PCNA, VAT1, THAP11, ENOPH1, ISOC1, NT5DC2, PPP2R3C, MAP4K4, CDC20, ACOT9, NVL, PKIG, CCNB2, PRPF4, EMC8, RALA, HMOX1, SNX11,
SMAP1

Set: CRCGN014_HEPG2_3H:F11
adipamide 40.2 um perturbation at 3 h in HEPG2 (Carcinogenome)
